Organism: Homo sapiens
Source: Enrichr library LINCS L1000 Chem Pert
Set type: genes differentially expressed after treatment with a drug or compound
Resource: https://clue.io/

Up-regulated or higher (46):
ABAT, ABCA5, ABCA6, ABCC6, ABHD6, ADH5, AK2, AKR1C1, ALMS1, AMT, AMZ2, ANK1, APOE, ASMT, ATP6V0C, AURKA, BABAM2, BCAT1, CA4, CEP85, DDX19A, DNAH6, ERGIC3, FAM149B1, FNDC4,
GABRB3, GOLGA2, GPRASP3, H4C4, HDAC6, HNF4G, HOMER2, HSPH1, IGHM, ISOC1, JPT2, KAT6A, MELK, NPR2, NRG1, SMARCA4, SMYD3, SPAG7, TMEM258, XBP1, ZNF586

Down-regulated or lower (18):
ADRA1A, BHMT2, CDC14B, CRYZ, DSN1, DTNA, ENPP1, HAVCR1, IL16, LSM14A, LYRM1, MARS1, MVB12B, NTRK2, PLEKHH3, PTMA, ZFAND5, ZNF821

Gene set: CPC009 VCAP 6H-BRD-K51443908-10.0
